LJP009 HEPG2 24H-HY-11007-10
Homo sapiens, Enrichr library LINCS L1000 Chem Pert

Set type: genes differentially expressed after treatment with a drug or compound
Resource: https://clue.io/

Up-regulated or higher (38):
BHLHE41 PIR AKR1B1 AKR1B10 OAT CXCL2 KRT5 DKK1 CCL2 IDO1 LGALS3BP LAMB1 TOMM34 NUPR1 PLAU DSE AKR1C2 AKR1C1 DUSP5 PAK1 CCL8 GAS1 TPD52L1 CTSB SELENOP
RARRES1 CKAP4 MAOA SQSTM1 PRNP LIMA1 VCAM1 JCHAIN GBP1 NR1H2 MAB21L2 ASNS SERPINE1

Down-regulated or lower (31):
FGFR2, DCHS1, ANXA6, TMSB15A, NFIB, ZMYM2, BEX3, LBH, CYP51A1, HEY1, TRIM2, HMGCS1, FADS1, MSMO1, MRTFB, GNG11, DLK1, IDI1, TMEM97, CRIP1, RAD51C, SORL1, ID1, PODXL, CDK14,
SQLE, FDFT1, CDH1, FGFR3, NRGN, ERBB4
